Tirabrutinib_SNU-1
Homo sapiens, Harmonizome dataset Tahoe Therapeutics Tahoe 100M Perturbation Atlas

Tirabrutinib perturbation in SNU-1 cell line (Tahoe Therapeutics)

Set type: drug perturbation
Association: gene-drug perturbation associations by differential expression of gene following drug perturbation
Measurement: gene expression by RNA-seq

Increased expression (100):
PDE4B, RBMS3, PRELID2, SOX6, GBE1, DLG1, AGAP1, TJP1, IMMP2L, ADAM10, PDE4D, FLNB, EFNA5, NBEA, EEF1A1, ENO1, SBF2, ASPH, SMYD3, NPAS2, TMEM65, POTEF, HSP90AA1, MACROD2, CAMTA1,
DPYD, ANKRD36, FHIT, ANKRD12, ZNF608, NAV2, TANC2, HDAC9, HIVEP2, GAPDH, VIM, CITED2, TOP2A, NFIA, CENPF, B3GALT1, TTC28, MYCBP2, TBC1D22A, GCNT1, ERO1A, TXNRD1, RPS8, DIAPH3, RALGAPA2,
SDK1, RPL31, CD47, NDRG1, BNIP3, SMC4, ENO2, RPL9, BCKDHB, EZR, VCL, RPL3, USP34, HJURP, FNIP1, EGLN1, FOXP1, FN1, SYNE2, DIAPH2, YEATS2, ZBTB20, APLP2, MKI67, TAS2R14,
RPL37A, PTPRG, BABAM2, FAT1, MGAT5, RBPJ, LIMCH1, PDGFC, PDIA3, GLI2, PHLDA1, SPTAN1, ZMYM2, KDM4C, DST, SLC38A2, FAM13A, NBEAL1, PPM1L, CAMK1D, ZMYND8, PKM, DYNC1H1, BRD2, PGK1

Decreased expression (100):
HSPA5, PTMA, RTN4, GARS1, S100A6, ZFAND3, PABPC1, LOC112694756, PPP2R2A, ITGB1, RBM39, MINDY2, TMEM41B, ARID4B, HSP90B1, EIF1, TAF1D, TMSB4X, ELOVL5, PARP14, SLC7A11, S100A4, NAP1L1, TNFRSF11B, RNF145,
CYB5B, RBM25, ANKRD11, STAT1, ACACA, WAC, TAX1BP1, CDC73, XRN2, MARS1, TARS1, CCNL1, DDIT4, EIF2S2, PSMD14, RLF, HSPA9, PHF14, CRY1, RPS6KC1, LIMD1, ALDH1A2, PUM2, ATOSA, MARCHF6,
GNL3, ANK2, ASNS, KHDRBS1, ARIH1, ECT2, NT5C2, SESN2, ZEB1, PHF3, DDX3Y, NUP98, PUM1, SEC24D, GNB1, NOP58, BIRC2, RAD21, ZNF644, NFAT5, RPS24, VAPA, COPB2, ZC3H15, CCNI,
DHX15, WDR36, PPP2CB, RIGI, UFM1, KPNA1, PLEKHA4, CENATAC, NCEH1, NFE2L2, HDLBP, STAU1, EML4, TM9SF3, BTAF1, PITPNB, TMEM39A, SAFB2, FXR1, UNC5C, EPRS1, RBM27, B2M, PPP2R5E, IARS1
